# Bretylium

Organism: Homo sapiens
Source: Enrichr library LINCS L1000 Chem Pert Consensus Sigs
Set type: genes differentially expressed after treatment with a drug or compound
Resource: https://maayanlab.cloud/sigcom-lincs/#/Download

Up-regulated or higher (246):
ACSL1, ACTB, ACTN1, ACTR3B, ADH1B, AGR2, AKR1B10, AKR1C1, AKR1C2, ALDH1A1, ALDH1A3, ALDH2, ALDH3A1, AOC3, AQP5, ATP1A1, BAG2, BAG3, BCL2L2, C1R, C1S, C3, CALML5, CASK, CCDC92,
CCL19, CCL21, CCL8, CCNB1, CD14, CD163, CD40, CD79A, CES1, CFD, CHGB, CHI3L2, CHPT1, CHRDL1, CIAPIN1, CITED2, CLIC4, CNN1, COCH, COL15A1, CORO1A, CORO1C, CRISP3, CRISPLD2, CRYAB,
CST1, CST2, CST3, CST4, CTSH, CUX1, CXCL10, CXCL12, CXCL5, CXCL9, CYB561, CYBB, CYP1B1, CYP26B1, DEPTOR, DIP2C, DLC1, DLD, DLST, DPYD, DPYSL2, DTL, EHBP1, EIF2S3, ELF5,
ELP1, EPHX1, FADS3, FCER1G, FCGR2A, FCN1, FGF13, FGG, FHIT, FKBP5, FLNA, FOXC1, FOXO1, FZD6, G0S2, GABRE, GABRP, GALC, GANAB, GBP1, GBP2, GCH1, GCNT1, GEM, GFPT2,
GHR, GNA11, GPATCH8, GPC3, GPD1L, GPI, GRK5, HOXA10, HS2ST1, HSPG2, HSPH1, IDH3A, IGF1, IGFBP5, IL13RA2, INSR, IRF8, IRS1, IRS2, ITGA6, KANK2, KDM5D, KRT7, KRT81, KYNU,
LAMB1, LAPTM4B, LCP1, LMNB1, LMO4, LTF, LUM, LYZ, MAFB, MARCO, MCM10, ME2, MGP, MKNK2, MMD, MMP11, MMP7, MSH6, MTUS1, MUC5B, MYRF, NELL2, NFIB, NID1, NNT,
NPTXR, NPY, NRN1, OSR2, PAX5, PAX6, PCDH9, PCNA, PDE8B, PDZRN3, PGC, PHYH, PIK3R1, PLAAT4, PLBD1, PLCB4, PLN, PLOD2, PLXNB2, PLXNC1, PODXL, POU2AF1, PPP1R1A, PRKAR2B, PRKCB,
PROM1, PSAP, PSMD2, PTGER3, PURA, RAD23B, RAP1GAP2, RARRES1, RARRES2, RBBP7, RBP1, REEP1, RERE, REV3L, RFC5, RFTN1, RIMS3, RMND5A, RNF167, RPS4Y1, RRM2, S100A12, S100A8, S100P, SCML1,
SERPINA1, SERPINA3, SERPING1, SFRP1, SGCB, SIRPA, SLC12A8, SLC19A2, SLC31A2, SLC5A6, SLC6A14, SLC7A7, SLPI, SMPDL3A, SORBS1, SPTBN1, SPTSSA, STAP1, STC1, STEAP3, STOM, SUSD6, SV2B, SVIL, SYNE2,
TCN1, TESC, TFRC, TGFB1, TIMM9, TKT, TLR2, TMEM132A, TMEM158, TMPO, TMX4, TNFAIP2, TPD52L1, TRIB2, TSPAN13, TSPYL5, TUG1, UBQLN2, VLDLR, ZCCHC14, ZNF232

Down-regulated or lower (244):
NPIPB3, DUSP2, GPR183, ADIRF, AKIRIN1, NEFH, FST, L1TD1, PTPRE, CEACAM5, NFATC3, PMP2, CPNE1, BZW1, DOK5, LOXL2, ZBTB20, RAP2A, SCGB2A2, GLT8D2, CIB1, NEDD9, TSPO, PAPSS2, ECI2,
NDFIP1, FABP1, TFF3, VIM, S100A6, GOLGA8H, NAT1, FEZ1, SFN, SCRG1, PAH, NANOG, DAB2, LYPD1, HOXD1, CLIC5, TXNDC9, FHL2, MYCL, MAGED2, TOX, MLPH, LYRM1, SERF2, BASP1,
GTPBP8, PBX3, AOC1, PON2, LRRC17, TKTL1, CLCA4, GMPR, BHLHE41, GPX4, MT1H, KRT1, MS4A12, SDC4, LMNA, HAS2, COL11A1, CXCL8, CD63, TNS3, TYRP1, CANT1, SPINK4, PCOLCE, CST7,
ZNF587, SEMA5A, TNNT1, CDH1, NES, HMG20B, FBP1, ST3GAL5, AKR7A3, ATP10B, NXT2, PCK1, S100A2, BCAM, ERBB4, DHRS9, PPP1R3C, EFNB2, BBOX1, RHOC, MXI1, CSK, NMRK1, MAST4, CTSO,
GLA, PPBP, ADK, NDP, HTRA1, TSPAN12, NDE1, ECM1, DNASE1L3, HPGD, ADD3, FHOD1, NOTCH2NLA, DOCK10, TSPAN1, PLGRKT, RNASE1, ASMTL, LTBP1, MT1HL1, NUP93, WSB1, MYB, AREG, CPB1,
ATP8B1, SPON1, FSTL1, CD9, CSRP2, MORC3, SLC26A3, CXCL14, STK17A, CD84, FBN2, IFNAR2, UROD, DACH1, ZNF395, ATP5ME, PRSS12, SEMA6A, HOPX, KRT20, SLC6A3, PLIN3, LPAR1, SNX7, PTPRZ1,
SGK1, FMO4, SERPINI1, UCHL1, SRI, IL17RB, ZNF160, UGDH, CDH2, SLC16A6, MT1E, ARMCX2, FAM117A, ABHD2, AKR7A2, ARHGAP22, SPON2, RPL36, EVI2A, SH3BGRL3, MYL6, CYP4B1, PDGFRA, HIP1, NTRK2,
MT1G, SKP1, SLC75A1, ARMCX6, BDNF, MMP19, ELN, SRGN, SSPN, STC2, PVALB, MECOM, MSMO1, KLK10, CPA3, SLC4A4, SRPX2, MFSD12, LGALS1, CGA, ABAT, MUC2, TOMM34, P4HA1, CHL1,
RASA1, GLT8D1, KLHDC8A, QSOX1, COL2A1, REX1BD, RASGRP3, AVPI1, SPINK1, ARL4C, PEG10, TEK, SIRT3, AHNAK, PID1, CLCA1, DHRS2, THYN1, SCGB1D2, SLC44A1, MAFF, KLK6, TNIP1, ALB, FRZB,
VWA5A, MT1F, SPINK2, ABCC4, PRR5L, MKNK1, MRPS16, EVA1B, NETO2, BHMT, MYCBP, HEPH, IER5, PTN, CRABP2, SERPINB6, PTPRN2, CX3CR1, ANO10
